Set: LJP006 HA1E 24H-linifanib-10
Species: Homo sapiens
Database: Enrichr library LINCS L1000 Chem Pert
Set type: genes differentially expressed after treatment with a drug or compound
Resource: https://clue.io/

Up-regulated or higher (214):
A2M, ABI1, ACKR1, ADCY1, ADH1B, AHNAK, AHSP, AKAP8L, APLP2, AQP1, AQP9, ARPP19, ATP2B1, ATP6V0B, ATP9A, AUTS2, BCL6, C1orf115, CA1, CA2, CADM1, CALML5, CAMK2N1, CCDC6, CD163,
CD36, CD79A, CD9, CD93, CDC50B, CDH1, CERS6, CFD, CHRDL1, CHST1, CLDN5, CLEC3B, CPM, CRABP1, CRYBG1, CST3, CTNND1, CTSZ, CXADR, DCLK1, DDHD2, DIAPH1, DPT, DSC2, DSP,
DUSP4, DUSP6, EFHD1, EMP1, ENPP2, EPAS1, EPCAM, ESRP1, EXPH5, EZR, F11R, F2RL1, FBXO11, FCGBP, FEZ2, FOXG1, FOXO4, G0S2, GAB2, GATA3, GLUL, GNA13, GNAL, GPC4, GPM6B,
GPNMB, GPRC5B, GPX3, GRHL2, GRIA2, GSN, H1-2, H2AC6, H2AC8, H2BC12, H2BC12L, H2BC21, H2BC8, HBD, HECA, HES1, HIC2, HIVEP1, HLA-DQA1, HSD17B2, IFITM1, IGHM, IL1R2, IL1RN, IRF8,
JAG1, JUP, KIF5B, KLF10, KLF4, KLF5, KLF6, KLK5, KRAS, KRT14, KRT15, KRT19, KRT5, KRT6A, KRT6B, LAMP1, LAPTM4A, LAPTM5, LGALS3, LPL, LTF, LYZ, MAFB, MAGI2, MKRN1,
MME, MMP7, MMP9, MT1M, NDRG1, NELL2, NMT2, NRGN, OGA, OSR2, PDE2A, PDP1, PELI1, PFKFB3, PHACTR1, PICALM, PLEKHB2, PLEKHF2, PPL, PPM1B, PPP1R16B, PRKAR2B, PSAP, PTPRN2, RAB11FIP1,
RAB20, RAB25, RAD21, RAP2A, RCAN2, RGCC, RGS5, RMND5A, RNASE1, RPP38, RTN1, RYBP, S100A10, S100A14, S100A4, S100A8, S100A9, SAT1, SCNN1A, SCYL2, SELENBP1, SELENOP, SERPINF1, SERPING1, SFN,
SI, SLC25A36, SLC2A3, SLC30A1, SLC6A8, SNRK, SOX4, SPARCL1, SPINT1, SPON1, SPTLC2, STAB1, STK24, SYNE3, TACC1, TACSTD2, TAGLN2, TFAP2A, TFAP2C, TGFBR2, TIE1, TMT1A, TNFRSF21, TRIB1, TSC22D1,
TSC22D3, TSPAN13, TXNIP, TYROBP, USP12, USP7, VGLL1, VGLL4, WAC, WIF1, XIST, XPNPEP1, ZFP36L2, ZNF711

Down-regulated or lower (163):
ABCC3, ACTA2, ACTC1, AKR1B1, AMIGO2, AOPEP, ARFIP2, ASCC3, ATP5MC1, ATP5PD, AURKB, BAG2, BDNF, BRCA1, C6orf120, CBR3, CCNA2, CDC25B, CDH2, CDK2, CDK4, CEMIP, CEP55, CKAP4, CLGN,
COA3, COA4, COG4, COL1A1, COMMD4, CYB5R1, DDX17, DESI1, DHFR, DHRS2, DKK1, DLC1, DNPH1, DUS1L, ECHDC1, EIF5, EMG1, EPHB2, ESYT1, FABP7, FADS1, FAM216A, FBN1, FGF2, FKBP11,
FNDC3B, FOSL1, GALE, GAS1, GATM, GDF15, GEMIN6, GMPPB, GPX2, GREM1, GSDME, HNMT, IFI44, IGFBP4, IMPDH2, INSIG1, IPO4, ITGB3BP, KDELR3, LIF, LOXL1, LRBA, LSM6, LYRM2, MAB21L2,
MAD2L1, MEA1, MID1, MPV17, MRPL12, MRPL20, MRPL3, MRPL57, MRPS16, MSMO1, MSRB1, MYBPC1, NAV2, NDUFAF3, NDUFS8, NIPSNAP1, NME1, NPM1, NQO2, NT5E, OAS1, OAS3, ORMDL2, P4HB, PCMT1,
PCTP, PDCD2, PDLIM4, PDLIM5, PEPD, PFAS, PHB1, PLCB4, PNMA2, POP4, POP5, PPA2, PREB, PRORP, PSMG1, PSRC1, PTX3, RAD51C, RAP1GDS1, RBM3, RFC5, RPS27L, RRM2, RWDD2B, RXYLT1,
SCLY, SERPINE1, SERPINE2, SFRP1, SKIC2, SKIC8, SLC2A6, SLC35B1, SNAPC5, SNF8, SNRNP25, SPDL1, SRM, STRA13, SYNCRIP, SYNJ2, TAF10, TFPI2, TGM2, THTPA, TIMM9, TLCD3A, TOM1L1, TPM1, TRIM16,
TRIP13, TRIP6, TXN2, TYMS, UCHL1, UQCRQ, VCAN, VEGFC, VPS45, WSB2, ZDHHC6, ZNF593, ZWINT
